Organism: Homo sapiens
Source: Enrichr library LINCS L1000 Chem Pert
Set type: genes differentially expressed after treatment with a drug or compound
Resource: https://clue.io/

Up-regulated or higher (21):
APAF1, APEH, AQP1, ARFGAP1, AURKA, BCLAF1, CCDC59, DICER1, FOXC2, HSP90B1, HSPH1, IDS, ITPR1, KIF18B, ODR4, PCLAF, PHGDH, PTMA, SLC27A3, WASHC3, ZNF586

Down-regulated or lower (8):
ARHGAP25 CALU DYNLL1 ASF1A NMT1 PRKAR1B EGFR CREB1

Gene list: CPC006 A375 6H-BRD-K15563106-177.6
